Silenced gene: NFKBIA
Species: Homo sapiens
Database: CM4AI KOLF21J CRISPRi Gene Perturbation Atlas, Harmonizome

Up-regulated genes (239):
ABCA10, ABCC11, ABCC12, ABI3, ABLIM3, ABRA, ACACA, ACER1, ACSBG1, ADAM18, ADAMTSL5, ADORA3, ALB, ALG10B, ANGPT1, ANGPTL8, AOC1, APOBEC3A, AVPR1A, BDKRB1, BHLHE40, BICDL1, BSPH1, C10orf67, C11orf86,
C13orf46, C15orf62, C21orf91, C4orf17, C7orf57, C9, CALHM3, CALML6, CAPS, CASKIN1, CATSPERT, CCDC34, CCL26, CD27, CD3E, CD68, CDC42EP3, CDH10, CHRNA6, CHRNG, CLEC18C, CLRN1, CPE, CSDC2, CXorf58,
DMRTA1, DNAJC7, DNASE1L3, DNASE2B, DUT, ECM1, EGFLAM, ENTPD3, ERICH4, ERVV-1, EXOC2, FABP9, FAM186A, FAM25C, FAM3D, FAM81B, FCGBP, FDXACB1, FFAR4, FGF10, FGF6, FLI1, FMR1NB, FOXC1, FOXJ1,
GAL, GATA3, GATD1, GDF9, GGT6, GJB1, GJB5, GJC2, GNPTAB, GPN2, GPR142, GPR61, GPX4, GRIN3B, GSTT2B, GUCY1A2, GYPB, H2BC1, H2BK1, HAMP, HBM, HERC3, HIGD2A, HLA-DPB1, HMGB4,
HMGCS2, HPD, HPX, HRG, HTR1B, IFI27, IL22RA1, INCENP, IRGM, IRS2, IYD, KBTBD4, KCNC2, KCNE4, KCNIP2, KRT23, LAMA3, LAMP5, LEKR1, LHX8, LPGAT1, LRP5, LRRIQ3, LYZL1, MAGIX,
MDFIC2, MICB, MLN, MOBP, MS4A5, MST1, MT1A, MVK, MYF6, MYH7B, MYL10, NAPSA, NCOA3, NDP, NEUROG3, NHERF4, NLRP4, NPIPB6, NPPC, NR2E1, NT5DC2, NTN5, OAS3, OAZ3, OLIG1,
OPA1, OR52E6, OR6B1, OR7C1, OXT, P2RY2, PADI1, PAPOLA, PATE4, PCDHB1, PCDHGA4, PLA2G2C, PLEKHG7, PLXNC1, POSTN, POU3F2, PPIL4, PPP3CA, PRDX5, PROX2, PSMB10, PTGER4, PTGS2, PTH2, PUM1,
QRFP, RANBP3L, RBBP8NL, RFPL2, RLN3, RNF112, RNF224, RSPO3, S100A5, S100Z, SERTM2, SETD5, SFTPB, SHOX2, SHROOM1, SIGLEC9, SLC15A1, SLC16A1, SLC22A8, SLC25A31, SLC27A2, SLC39A5, SLC4A4, SLX1A, SMIM32,
SMPD1, SPATA25, SPDYC, SPMIP9, SPON2, SPRED2, SRSF6, SUGT1, SYT12, TBX1, TCN1, TEKT5, TIMP3, TJAP1, TKTL1, TMEM176B, TMEM191B, TMEM52B, TMEM89, TNNI1, TP63, TPPP, TRAF3IP3, TREML1, TRIM16,
TRIM29, TRIM7, TTC22, TYROBP, VAX2, VMO1, WEE2, XAF1, ZACN, ZFP64, ZNF268, ZNF398, ZNF628, ZNF831
